ondansetron
Homo sapiens, DSigDB

Evidence: expression signature from Connectivity Map microarrays

Down in PC3 cells (1):
CYP1B1
